Organism: Homo sapiens
Source: Enrichr library Gene Perturbations from GEO
Set type: genes differentially expressed after knockdown, knockout, mutation or overexpression of the named gene
Resource: http://www.ncbi.nlm.nih.gov/geo/

Up-regulated or higher (388):
JAZF1, NRBF2, CREB3, ADAT1, SYAP1, SHISA2, GRAMD2B, ST3GAL5, KCNJ15, GPR137B, APCDD1L, CTSV, KCNK6, ASS1, HSP90AB1, CLIP2, CAPG, EIF5A2, TNC, ALYREF, NCEH1, ITGB6, PODXL, TMEM135, PICALM,
PRCC, AKAP12, TMEFF1, MMP3, TMCC3, CAPRIN2, FAM107B, C3, IL13RA2, CORO1C, MATN2, PRDX5, NPIPB5, CCT2, SLC7A5, FBLN5, SRSF2, PXDN, ZNF593, ITGA1, GPX3, MSN, SH3BGRL3, MGLL, SYNC,
MFSD12, MPZL2, LINC00621, PLP2, PTHLH, SDF2L1, PPP3R1, GSAP, IL32, HPCAL1, ID1, PORCN, DKC1, B4GALT5, MYL7, SDC1, CCDC43, GLIPR1, FLJ44896, IL11, ELOVL1, INPP1, HERPUD1, KRT17, PAQR5,
MAMLD1, FTL, MAP2K3, KRT75, DAW1, SLC35E4, ADAMTS1, HOMER1, OLR1, PPIF, KRT34, GREM1, RFWD3, EREG, LAMB3, EOLA1, S100P, SLC7A5P2, NUPR1, IGFBP3, CEMIP2, SAA2, BAG1, PARP12, TUBB2A,
MYDGF, NRCAM, GFPT1, IL1B, FAM110C, HLA-B, STK39, NCR3LG1, CXCL3, HSPA8, MXRA5, JARID2, FLVCR1, TPM4, MFHAS1, STIP1, LOC100130476, GALNT6, SERPINB7, EDF1, BRI3BP, BMP2, VCAN, RBMS1, ENO1,
HOMER2, RGS2, ITGA6, PEAR1, C12orf43, NTAN1, ITGA3, MYADM, MFAP2, GEM, BCL2A1, SERPINE1, CLIC3, PTGS1, CRABP2, ACTBP9, MSTO2P, SMN2, NUP98, EXT1, TMEM181, CSRP1, EVA1C, THBD, CLDN1,
NIP7, ADAM1A, LOC100287515, CAB39, MANF, CXCL8, DUSP5, CD55, VAMP3, MIR22HG, PPIB, KBTBD11, MDK, PJA2, TWIST2, HSPA5, COXFA4L3, CCDC80, MYL9, PSMC3, VASP, EPHA2, SDC4, AP2M1, SRM,
DFFB, JUP, PNP, CXCL16, GPX4, SOX9, MAT2A, CTSD, BSG, LIPG, MIR100HG, MYO10, FAM13B, TRAK2, FOSL1, DGKA, GPRC5A, ITGA5, TMED2, HYAL2, UBE2S, ZNF791, CTSC, CDC37, TENM2,
SSR2, PTP4A1, PSAP, ZNHIT1, SNHG17, HSPB1, DKK1, PLOD2, AEN, EHD1, PDIA3, HSPA1B, SIRT7, AJAP1, KIF3B, ULBP2, C7orf57, LINC00537, APOBEC3B, BDNF, TP53INP2, CCL20, TPM1, PRPF39, P4HB,
MAGOH, NET1, PPP1R14C, HIVEP1, KRT6B, CD24, DHX33, NPTX1, MLF2, SACS, TAGLN, PRPF8, CXCL1, FST, ISG20, EMBP1, DIRAS3, SERPINB2, DMKN, GCH1, HSP90B1, TGFA, ARL4C, TRIM27, GRPEL1,
SOCS2, ALDH1A3, AQP3, PCDH7, LIF, MLPH, IL24, FLNC, MYH9, SETP4, FOS, BST2, RGMB, ARF5, PPL, GFOD1, KBTBD8, FADS3, C1R, UPP1, PMS2P9, TNFAIP3, ZBTB6, TIMP1, SPOCD1,
CD274, GTF2H2, CHSY3, LOC100507642, ATG101, S100A3, MED6, TOGARAM1, CRIP1, RYR1, CYP24A1, EPPK1, ELOVL7, GBP1, FYTTD1, MFSD6, KLF5, MYO1E, SOWAHC, NSG1, NR4A2, ITPRIP, IL1R2, WAC-AS1, FAM167A,
LOC285812, TPD52L2, TMEM40, TMEM158, ZYX, NUS1, ETS1, SLC44A3, CDK17, MMP1, SELENOS, GFPT2, MLEC, MARS2, CHST2, TNFRSF12A, COL4A2, ADM, RPS14P3, PAK1IP1, MAEA, HSDL1, DUSP4, MEIS3P1, RAB31,
PLPP3, SLC30A7, YIPF5, TAF5L, LPCAT1, DNAJB9, HYOU1, SLC41A2, ACTN4, TOR1AIP1, METRNL, OLFML2A, ATL1, SLC33A1, HAS2, TUBA1A, H19, TMEM200A, LYAR, NDRG1, PDZD8, CYP20A1, NOP56, LYPD3, PHGDH,
ATP8B1, UXS1, LRRC8C, PDCL3P4, CCNA1, PUS1, HYCC2, EGR3, PLAUR, RSL1D1, CDV3, RHCG, TAF1A, G0S2, KDM7A, VPS37B, NEFH, TNNT1, NAP1L5, TRAPPC6B, GPAT3, TSR1, ODC1, NFKB1, SPHK1,
SDCBP2, PLAT, FLNA, PTX3, FLNB, SERTAD2, RNASE4, PBDC1, IGFL1, HS3ST2, MAK16, STT3A, CLMP

Down-regulated or lower (211):
TUFT1, LOC653602, NUAK1, MT1M, LOC100507516, ZNF404, KLHL13, NMRAL2P, OVOS2P, NEIL3, CCNA2, IRF9, MNS1, TACC3, AMIGO2, C14orf39, TXNIP, RACGAP1, RIGI, EYA2, AKIP1, GPR87, FAM117A, IFI44, TPRG1,
ATOSA, TRIM6, TMEM60, NUSAP1, ZNF816, RLN2, SMC2, GATAD2B, HHIP-AS1, CENPE, KIF18A, SLC16A14, OMA1, SCHIP1, RFX5, ITGB3BP, PRIM1, CENPU, NDC80, LOC101927204, IFT88, GRAMD2A, DEPDC1, SYNE3, VASN,
LOC100507328, CFAP263, GAS2L3, HMMR, AMN1, SNX15, H2AC6, KLRC1, NMI, KIF14, CCDST, IL20RB, CCNB1, LOC730101, SPC24, EPS8, XPC, FILIP1L, FZD10, LOC400099, CCNG1, IFI16, TTC32, HYLS1, IFIT2,
GIMAP2, LINC01003, PNMA8A, SLITRK5, PROCR, ANKRA2, SFXN2, SAMD9, DEPDC1B, OIP5, RFX2, PTTG1, CMPK2, FLRT2, CENPC, IFIT1, MT-ND6, ESPL1, LOC100506676, FRK, GPX8, LOC100507773, SPC25, LOC100505946, USP18,
MIR21, PLA2G4A, MAGEF1, DLGAP5, HERC5, SPAG5, CENPF, CLDN11, VANGL2, CKAP2, CKAP2L, MIR4435-2HG, CDCA3, MIR646HG, PFAS, KIF15, PNRC1, ASF1A, PTENP1, IFIT3, IK, LOC439911, MATCAP2, IRAK1BP1, INPP4B,
MLLT11, RPL38, TNFSF9, IRF2, SLITRK6, CDK1, LOC100505971, PTTG3P, NUF2, GCLC, KIF18B, NCAPG, LNP1, CDCA2, CXCL11, TMEM69, LOC285835, KIF11, KIF4A, CXCL10, TTK, LOC100506718, DDX60, PHACTR3, HELZ,
UBE2C, MTERF2, IFIH1, CNRIP1, GTF2IRD1, SHROOM2, MELK, LOC729570, SEPSECS, EFCAB7, ASPM, VMP1, EBPL, NCAPD2, LOC100288911, RUMY4, JMY, LOC100509558, MAML2, RMI2, SLFN12, PTPRZ1, CDKN3, SACK1D, NEURL1B,
IFT74, PSRC1, BUB1B, HSPBAP1, DNER, C14orf93, MND1, PCMTD1, TMEFF2, TIPE1, AOX1, LOC100506870, PAXIP1-DT, C15orf61, KIF20A, SLC46A3, CRYBG1, LIMS3-LOC440895, IFI44L, EID2, CENPK, CKS2, COMMD8, PTGR2, PITPNA-AS1,
RNF44, PBK, SMAD7, EPR1, RPL22L1, PPP1R13L, NTF4, LOC440434, MPLKIP, GSEC, LRIG3

Gene list: HNRNPU-AS1 OE human GSE9951 sample 1587
Study: GSE9951
